Organism: Mus musculus
Source: Enrichr library HDSigDB Mouse 2021
Set type: gene signatures collected for Huntington's disease research
Resource: https://www.hdinhd.org/

Genes (364):
Hebp1 Cntn3 Rps6ka4 Dglucy Ndufs6 Synpo Tmem121b Lzts3 Itpka Nrn1 Ppp1r1a Impdh1 Nlrx1 Pde2a Spon1 Pars2 Wars2 Etnppl Nfat5 Bcr Rogdi Nucb2 Sucla2 Ift70a2 Drd1
Klhl2 Sh3rf2 Pde1b Anks1b Slc30a3 Sorcs1 Prrt3 Lactb Agap3 Camkk1 Erlin1 Mink1 Grm4 Prkcb Spata2l Psd Dgkh Ephx1 Grin1 Prpf40a Rgs7bp Crocc Dgkz Ptpn5 Calm1
Necab2 Hpca Itpr1 Grm5 Ube2d1 Deptor Npl Bsg Rasgrp2 Tbc1d8 Cdk5r2 Dock3 Ppp1r1b Rasd2 Fam163b Ace Zfyve28 Sntb2 Txnl4b Git1 Guf1 Htra1 Akt2 Gga3 Dnaja2
Dnpep Acvr1c Sh3bp1 Pld3 Slc8a2 Cnr1 Sacs Rap1gap2 Dlg2 Grik2 Sptb Bcs1l Gria3 Syngap1 Apoe Kctd16 Lrtm2 Nptxr Slmap Ppp1r16b Nat14 Ankrd34b Sec14l3 Plekha5 Pdia6
Nit2 Wasf1 Dlgap3 Rap1gap Cap1 Thbs4 Crip2 P4ha1 Pitpnm2 Mcam Sptbn1 Ubxn6 Hecw2 Ppfia3 Shisa7 Cacng3 Smpd3 Ngef Shank3 Tbc1d4 Sec14l1 Acyp1 Tmod1 Ttc9 Lmo7
Prdx5 Sec14l2 Kcnn2 Ubxn2b Gnal Ankrd28 Slc8a3 F3 Camkk2 Cyfip2 Mlf2 Frrs1l Rph3a Neto2 Garem1 Dgki Grm2 Calcoco1 Rab3ip Grm1 Agpat1 Erc2 Adcy5 Gprin3 Gmpr
Bag5 Actn1 Reps2 Ppp2r2a Fbxl16 Il33 Cnst Nlgn1 Lingo3 Agap2 Fn3k Kcnj2 Zfp957 Adora2a Rbck1 Slc1a5 Pdp1 Ambp Kcnip2 Gpcpd1 Pde10a Rgs20 Cdh9 Strn C2cd2l
Gnb5 Jcad Ndufa5 Cbr3 Ptprs Hddc3 Lrrtm1 Ass1 Kcnk2 Gldc Dlgap2 Wipf3 Dab2ip Pde4dip Nckap1 Cracdl Agfg2 Cops7b Pde7b Inpp5j Dmtn Pdxk Rem2 Cyth2 Akap9
Kcnb1 Gphn Sh2d5 Pcp4 Kcnj4 Clu Syt2 Hsp90b1 Czib Foxp1 Zbtb7a Fbxl15 Ryr3 Olfm2 Elmod1 Itpa Ckb Plpp3 Camk4 Homer1 Trim46 Arpp19 Matn4 Arg2 Cacna2d3
Usp15 Ppp2ca Pcdhgc5 Atp2b1 Cdk19 Alcam Tiam2 Idi1-ps1 Bbs2 Coch Iqsec2 Shisa9 Adgrl3 Pitpnm3 Dnajb1 Flrt3 Htt Jph4 Ablim2 Cyld Lrrc4c Dlg4 Pgam2 Camk2b Penk
Kcnh1 Mto1 Osbpl8 Hyou1 Hmgcl Rin1 Cryab Nptn Josd1 Ppp3ca Adgrb3 Mcc Phf14 Acvr1 Adgrb2 Kcnma1 Emc6 Me2 Cpne5 Selenom Bcl11b Ptcd1 Camk1g Plxnd1 Tlnrd1
Ptk2b Gsk3b Sema7a Sorbs1 Dock4 Kcnt1 Rnf7 Nhsl2 Cdh4 Mtch2 Sptbn2 Hmox1 Actn2 Actr3b Atpaf1 Cacnb2 Ntm Prkce Tesc Sh3bgrl3 Rgs9 Camkv Baiap2 Gls Cacnb1
Epha4 Kyat3 Rims3 Phactr1 Lrrtm3 Sh3glb2 Tdrp Ankrd63 Lrrc10b Phf10 Sfxn3 Ubtf Trhde Dguok Strip2 Rgs10 Ajm1 Tubb4b Acy1 Peli2 Rab28 Ano3 Lancl1 Zmiz2 Dach1
Lpcat4 Lingo1 Dhx8 Cdkl5 Scn4b Ppp1r9a Ubr4 Them6 Diaph2 Grik5 Lrrc7 Ccm2 Arc Rcn1 Phyhip Cap2 Prkch Neto1 Map3k7 Sgta Qrich1 Inf2 Ntrk3 Naxd Ppp4r4
Nwd2 Mast3 Dgkb Pde4a Pom121 Atp2a2 Cacna1e Grid1 Bsn Csmd1 Rgs14 Plcb1 Prelid3a Chrm4

Set: Down-regulated Proteins In Striatum Of 6 Mon HD Q175 Mice Vs Q20 PXD006302
